Doxorubicin-3 mg/kg in Saline-Rat-Heart-1d
Rattus norvegicus, Enrichr library DrugMatrix

Set type: genes differentially expressed in rat or human cells and tissues after a compound
Resource: https://ntp.niehs.nih.gov/drugmatrix/

Up-regulated or higher (258):
Gfm1, Hspb8, Per1, Golga7, Fkbp1a, Itga7, Rab29, Alpk3, Kcnt1, Mmrn2, Coa5, Lamp1, Alas1, Rps19, Myadm, Stat3, Srsf11, Bzw1, Selenop, Trim63, Pum2, Schip1, Csde1, Tnni3k, Tceal9,
Mrpl10, Ap1s2, Armcx3, Mims1, Babam2, Ctbp1, Mpnd, Arap1, Hectd1, Eif5, Pyroxd2, Cd36, Slc6a8, Hipk1, Slc12a7, Cav1, Slain2, Hadhb, Dsp, Phldb1, Get4, Dpp7, Pabir1, Mmp2, Smad5,
Herpud1, Ddi2, Hp1bp3, Kmt5a, Son, Vdac2, Plxnb1, Araf, Fbxw11, Man1c1, Camk1, Chkb, Cycs, Copa, Tmem38a, Mylk3, Raly, Emc2, Ubr5, Gclm, Fam111a, Glod5, Mat2b, Copb2, Cdv3l1,
Maf1, Gpcpd1, Pcmtd2, Srsf5, Mccc1, Shank3, Mbd3, Nedd4, Ptpn3, Cdc42, Ltbp4, Fzd5, Ubr4, Gypc, Ctnnal1, Ldhal1, Fhl1, Obscn, Sf3b2, Pdia3, Npm1, Gja1, Dock9, Pgrmc1, Ttc1,
Ccdc47, Sccpdh, Hfe, Atosb, Ppp2r1b, Bsg, Timp4, Trim35, Nnt, Acsl1, Rere, Cpd, Sec31a, Rpl12, Ldb3, Clic2, Lzts2, Rrad, Sars1, Tln1, Myadml2, Mllt6, Cyp1a1, Rnf10, Nit1,
Nptxr, Tmem184b, Pgk1, Fez2, Col6a1, Igfbp5, Anp32e, Nipsnap1, Myh9, Arf5, Tacr1, Lias, Eln, Hipk2, Pde2a, Trim72, Ankmy2, Bhlhe41, Akr1b1, Psma1, Psmb7, Wbp2, Atp5mc3, Psmd4, Ets1,
Inhbe, Gpihbp1, Cxcl11, Hand1, Plpp3, Hip1, Nisch, LOC100125365, Ephx1, Gsta2, Hspb6, Hspa8, Hadh, Mybpc3, Plec, Marchf6, Tpm4, Mrfap1, Hmgn3, Pcsk6, Hbp1, Tcea3, Lamb2, Dhrs11, Hrg,
Dlc1, Efr3a, Sdcbp, Ddx6, Ppp1cc, Furin, Ppif, Tfg, Brd2, Uqcrc2, LOC685548, Casq1, Rhot1, Fam76a, Pacsin3, Swi5, Banf1, Col4a1, Golga4, Ankrd10, Actn2, Zeb1, Phlda3, Fth1, Postn,
Ube2b, Selenbp1, Nrep, Cd1d1, Ipo7, Prdx1, Cd63, H1f0, Isg20l1, Ccng1, Usp2, Hrc, Pklr, Idh3g, Adora3, Tubb5, Kmt2b, Faap24, Srrm2, Tle5, Scn7a, Dapk1, Dffa, Nr3c1, Hmga2,
Trim28, Slc48a1, Pcdh19, Mrps23, Canx, Ibsp, Acad8, Ddx1, Lix1l, Chst10, Hspa4, Ndufb11, Tns1, RGD1563521, Col5a1, Cdkn1a, Pnrc2, Tspan12, Tmem222, Cyp4b1, Tmem14c, Pmvk, Csrp3, Rab11b, Sert1,
Grpel1, Nploc4, Gadd45a, Sptbn1, Pole4, Dkk3, Chd4, Eif5b-ps1

Down-regulated or lower (342):
Abra, Acaa2, Acadl, Acads, Acat1, Acta1, Acta2, Actr10, Adprhl1, Adsl, Auh, Alad, Alas2, Aldh6a1, Alkbh3, Amfr, Anapc11, Ankrd13c, Apoo, Aqp7, Arhgap21, Arid2, Arl6ip5, Arl8b, Atf3,
Atg12, Atp1b1, Atp5f1a, Atp5f1c, Atp5f1d, Atp5mc1, Atp5mf, Atp5po, Atp6v1f, Babam1, Bag3, Bckdhb, Bpgm, Brk1, Btf3, Btg2, Bzw2, C7h8orf82, Calm2, Calm3, Casq2, Cavin1, Cavin3, Ccdc141, Ccl6,
Ccn2, Cd74, Cdc50a, Cfap20, Cfl1, Chchd3, Chordc1, Chpt1, Churc1, Cisd1, Cisd3, Ckm, Clpp, Clu, Col6a3, Cope, Coq7, Cox17, Cox5a, Cox6a2, Cox7b, Cox8b, Cpt1b, Crat, Cryab,
Cstb, Dcn, Dcxr, Ddit4l, Depp1, Dlgap2, Dnaja2, Dnajc15, Dph3, Dstn, Dus1l, Ece1, Eci3, Eef1b2, Eef1g, Egln1, Ehd1, Eif2s1, Eif3h, Esd, Etfb, Fahd2a, Fam162a, Fam89b, Fbxw5,
Fh, Fitm1, Folr1, Fos, G0s2, Gabarap, Gbe1, Glul, Gnb1, Gpc1, Gspt1, Gtf2h5, Habp4, Hccs, Hhatl, Hip1r, Hnrnpm, Hopx, Hspa5, Hspb7, Hspe1, Htra3, Icam1, Icam2, Idh3a,
Inpp5a, Iqsec2, Itgb1, Itgb1bp2, Itm2c, Ivd, Jun, Junb, Kank1, Kars1, Kcna2, Kdelr2, Klf4, Pnp, Lamb1, Ldaf1, Ldhb, Lgals1, Lmcd1, Lmod2, LOC100910558, LOC120102456, LOC690109, Lrpprc, Lsm5,
Ltap1, Lypla2, Macrod1, Mavs, Mcrip2, Mdh1, Mdh2, Memo1, Mfge8, Mfn1, Mfn2, Mgp, Mif, Mlip, Mmp14, Mrpl18, Mrpl27, Mrpl28, Mrpl3, Mrpl4, Mrpl41, Mrpl42, Mrpl45, Mrps28, Mrps30,
Mrps35, Mtx2, Myl3, Nap1l4, Naxe, Ndufa10l1, Ndufa3, Ndufa5, Ndufaf8, Ndufb10, Ndufb5, Ndufb7, Ndufb8, Ndufs2, Ndufs7, Ndufv2, Nlgn2, Nme2, Ntmt1, Nudt4, Obscn, Ola1, Opa1, Pacc1, Park7,
Pcbp1, Pcca, Pck1, Pdlim1, Pdlim3, Pecr, Pfdn1, Pfdn2, Pfdn5, Pgam1, Pkp2, Plaat3, Plin3, Plpp7, Pmpca, Polr2f, Ppa1, Ppp1ca, Ppp1r14c, Ppp2cb, Prph, Prr13, Psmb10, Psmb4, Psme2,
Ptpn11, Pts, Pxdn, Pxmp2, Rab21, Rab5if, Rack1, Ran, Rangrf, Rbis, Rbpms, Retreg1, Retsat, RGD1561181, RGD1564906, RGD1565157, Rhoa, Rnase4, Rnasek, Rnpep, Rpl10, Rpl23, Rpl29, Rpl32, Rpl35a,
Rpl39, Rps10, Rps11, Rps15, Rps17, Rps20, Rps3a, Rps5, Rps8, Rpsa, RT1-Da, Rxrg, Sdhd, Selenof, Selenoh, Selenow, Serpina3c, Sgcb, Sh3bgr, Slc16a1, Slc25a4, Slc2a4, Slc30a9, Slc7a1, Sln,
Smap2, Smarcd3, Smpd1, Smyd2, Snrnp27, Snrpb, Snrpel1, Snx3, Sorbs1, Sparcl1, St3gal6, Stmn1, Sub1, Sumo3, Tagln2, Tarbp2, Tbca, Tcp1, Tcp11l2, Tfam, Tfrc, Tgm2, Tgoln2, Timm10, Timm17a,
Timm21, Tmbim6, Tmcc2, Tmed7, Tmem11, Tmem134, Tmem147, Tmem50a, Tmod1, Tmod3, Tnfrsf12a, Tnni3, Tomm20, Tpbg, Tpd52l1, Tpm1, Tppp3, Tpt1, Trap1, Tubb4b, Txnip, Uba3, Ube2j2, Ube2r2, Ubl3,
Uqcc2, Uqcrh, Urod, Use1, Vdac3, Vegfa, Vim, Wdr1, Wdr83os, Wsb2, Ybx1, Ybx3, Zc3h15-ps3, Zfand6, Zfp330, Zfp36, Zfp36l1
